# BRD-K77892726

Organism: Homo sapiens
Source: Harmonizome dataset LINCS L1000 CMAP Chemical Perturbation Consensus Signatures
Set type: small molecule perturbation
Association: gene-small molecule associations by differential expression of gene following small molecule perturbation
Measurement: gene expression by L1000 assay

Increased expression (287):
ARHGEF5 BDH1 MAPK13 LAMA3 TBXA2R SHB NDUFA10 HSP90B2P TRH ZNF816 TINAGL1 ITGB5 STK25 CTAGE9 VIM PIH1D1 ITIH5 RAB40B PHB1 ZNF528 ZNF835 CXCL14 ADCY9 FUZ RAB17
DDAH2 TMEM140 STX1A SPAG4 OGFOD3 PCBD1 GCNT3 AOC1 TLR2 EMID1 FGFR1 TNFSF14 FMR1 RNF39 P2RX4 TRAPPC6A PRKD2 NDUFV1 EZH2 PMAIP1 TPK1 EFCAB14 COX11 TCTN1 CCL2
TFF3 CHMP2A CLEC11A APLNR CDHR5 SCP2 INF2 ADCY3 CH25H COL14A1 AQP5 TSC22D1 IGF1 FCGRT WHRN PLP2 TRPC4AP TSC22D3 CBR1 CERS6 PLTP ZNF135 PJA1 SLC12A7 CD14
CXCR4 EPS8 APOL2 ISYNA1 LAX1 TPH1 BABAM1 SPRY1 RET TMEM120B SPTLC2 QPRT ENDOU MNMIP1 EXPH5 ABCC3 GTPBP3 PNMT GUCY1A2 FKBP1B ACSF2 HSD17B2 SPINK5 EPHA1 ADCYAP1R1
AQP1 LRRC8E ST18 KDM4B HNRNPA3 CD180 MMP26 PHACTR4 TMC6 KIF5A GAB2 FZD10 SLC35H1 PRSS12 HOXB5 DEFB4A NHERF1 AKT1 COL17A1 FCHO1 RRP8 TPSAB1 TOM1L1 HPGDS SEC24C
RUNDC3A PPARD RASSF7 TUBA1A TMEFF1 KCNMB3 SEC61A2 CD34 RGCC FN3KRP MEFV TBX3 OLA1 MAGED2 KLK6 CNPPD1 BHLHE40 ITGA9 ZNF552 CCDC22 RHBDF2 ABCB4 ITM2A EDAR CHAD
ARHGEF3 SHBG RAP1GAP MFAP4 SEMA3C PLPPR4 ANKRD40 PALM UBE2V1 KLHL36 PGRMC1 MYO15B ZNF212 ARL4D IL22RA1 ZSCAN9 FCGR2B DLK1 PDE1A PDK1 ATP6V0E2 PIGT PRKAB1 HMGCL SCML2
IMPA2 EXOC2 COG4 RIMBP2 GOLGA2 NUP62 EN2 ZNF787 DUSP6 EMD EPHB3 MTHFSD FOLR2 KLF6 SYNGR2 OPHN1 CYBC1 KRT1 UBL4A TBX6 GALNT6 KRT18 NUP210 CD248 SLC2A1
PPP1CA KIF3B PNMA2 PTDSS1 ECI2 HDAC11 DPYSL4 FASTK MDK SIRT7 NKAIN1 ARAF UNC119 ZNF133 EVA1B BIN1 PQBP1 CPQ ZMIZ2 TSEN34 CCS PDE1C ZNF821 HSPA6 MECR
HOXB6 KLK7 SSH3 EDN3 APOA4 TRIM21 SPTBN2 LGALS9 SERPINA1 TCF25 PPME1 HTR1E KLK8 ZNF529 PTPN6 DNPEP MAP3K12 SCCPDH TNIP2 DEFB1 AHCYL1 KCTD14 ECH1 GJA4 HLX
FAM3A FTL LAMP5 L3MBTL1 FGF9 METTL8 ATP6V1B1 HFE AHR NME3 GGT5 MCUB PMVK RND3 SERPINB1 TUT1 NCALD HLA-DQB2 RELN VPS41 TMCC1 BCL7C FUT2 WFDC1 PLXNA3
GSTK1 SNED1 MSTN USH1C NOS1AP SLC38A12 APOL1 BEX1 TSPAN9 GABRE PGR NR2F6

Decreased expression (245):
NAA50, FUBP3, CAAP1, CEP55, CENPM, UBE2Q1, GTF3C4, CNNM1, GSTA3, NAA11, DHPS, RNF115, TM9SF2, ATXN10, RAD51, CTSV, ADNP2, PALLD, FBXL14, PSME4, FBXW11, HAS2, WWC2, CTAGE11P, HMGXB4,
BBIP1, DGCR11, NUP50, CBFB, BLM, KRR1, RRP1B, RSPH14, PACC1, TUBGCP3, SLC8A1, MRPL35, OIP5, RNF6, CAB39, ATP2C1, MAGEA11, VAV1, ATXN7L3B, CSNK1A1, PPP1R2C, PRKD3, GFPT1, EN1, PLS3,
PDSS2, SHQ1, MORF4L1, SLC16A7, PRKAR2B, KLHL11, TARDBP, ST13, MOCS2, MTREX, NPTN, GRM2, MAGEA8, ATP6V1A, ATAD5, ADGRE1, TFDP1, NEK4, HOXD13, NUP155, BZW2, PEX13, ADI1, CTRC, DCK,
TENM1, BCAP29, NRTN, NUDT15, SLC12A1, QRICH1, FRS3, GRSF1, GPC5, KHSRP, ARIH2, ADAM9, BRD1, DPP8, ALDH1L1, UGGT2, BTBD1, MOK, TPM4, UBP1, B4GALT1, FST, TXN2, PGC, SLC37A4,
PBRM1, FAM114A2, ZWILCH, ST3GAL5, RGS13, IMMT, CPSF7, CKAP2, KDM3B, ING2, GPATCH2, SYPL1, BRCA1, RRM2, PRUNE1, PPP4R3A, TRAPPC11, ZFR, ETF1, PDE8B, NR2C2, KCNK2, DDX42, APOBEC3B, REG1A,
AQR, ENSA, CDCA3, SIKE1, UMOD, ACTL8, SNX16, CDH12, MCAT, ARHGAP19, DNAH9, SBNO1, BMAL2, HMGB1, ATP4A, JMJD4, CSTA, RFC3, PLA2G5, CCNB1IP1, PSME3, SEC23IP, DDX46, ACTR2, LTBP1,
CCNE1, CREB1, CASD1, ZFAND5, REG3A, ADGB, ACTN3, CCDC33, TRAPPC10, GIT2, CERK, SRSF3, CRISP3, DBF4, SPDL1, SEMA6C, PARP2, GAPVD1, RAP1B, PDS5B, MAPK1IP1L, ZNF281, HES1, HMMR, CLCN4,
VENTX, HIRA, LNPEP, BIK, RYR3, TPR, KDELR2, SKA1, MCMBP, DEPDC1, GNL3, ATP4B, TMEM80, MPHOSPH10, ENOSF1, IFT27, CDADC1, BUB1B, BMPR1B, HSPA9, SMC2, MYO10, TOR1AIP1, LRP2BP, PPP2R2D,
EIF3D, HERC5, GABRP, CADM1, GALNT3, FEN1, IDE, DEDD, PAGE4, SWAP70, MAGEC2, BECN1, ASTN1, FOXE3, ARF4, STAG3, POMZP3, GTSE1, MERTK, SRRM1, NUSAP1, RIBC2, TIAL1, MCM10, MIS18BP1,
RANBP6, TMEM147-AS1, RASSF8, CSF2RA, SESN1, HOXA1, NDST4, MEPE, OTUD7B, SHCBP1, CACNG2, CILK1, NEO1, LCP1, CCDC88C, SCN4A, MYH1, UQCRFS1, SLC25A3, PPP3R1
